CPC008 HT29 6H-kuc104487 kuc104487n-10.0
Homo sapiens, Enrichr library LINCS L1000 Chem Pert

Set type: genes differentially expressed after treatment with a drug or compound
Resource: https://clue.io/

Up-regulated or higher (18):
CDC40 C5 MNAT1 ADH5 ATP5PO CORIN IL6ST CROCC PLS1 CCHCR1 HDGFL3 GRID2 CCDC144A ANK1 ABHD4 IGHM DNAJB1 EPN2

Down-regulated or lower (18):
AMDHD2, NRSN2, ANKRA2, NPRL2, NOS3, ZNF91, ECD, BEX4, KLHL26, NRXN2, IFT74, CARMIL1, AARS1, KIAA0509, PPP6R1, CAPN9, ATP6V0A1, IL16
